# LY2090314_CHP-212

Organism: Homo sapiens
Source: Harmonizome dataset Tahoe Therapeutics Tahoe 100M Perturbation Atlas
Set type: drug perturbation
Association: gene-drug perturbation associations by differential expression of gene following drug perturbation
Measurement: gene expression by RNA-seq

LY2090314 perturbation in CHP-212 cell line (Tahoe Therapeutics)

Increased expression (100):
IGF2 VCL NRG1 LSAMP FMN1 EXT1 NALF1 ZSWIM6 PTPRD LRFN5 TLE4 LGR5 SYT1 LINGO2 RBMS3 TCF7L2 KLHL13 AKAP12 GLCCI1 FNDC3A PDE3A BCAS3 STK38L TPST1 NPAS2
PTPRK THSD4 MAPK10 NREP SIK2 BICD1 GREM2 PRKCA ZBTB20 PLPP1 ANTXR1 MSI2 RNF213 ZNF804A TPM1 CPED1 GULP1 SLIT2 CADM2 TIMP3 ADAMTS1 PLCB1 TPM4 PTPRE IMMP2L
RIGI FERMT2 RAD51B CACNA2D1 ST6GALNAC3 PACS1 PSD3 TCF12 VMP1 LPP COL4A5 INTS6 DNAH14 SYNPO2 MYO1E FRMD4A STAT3 IGFBP3 COL3A1 FHIT CRH FAM107B BMPR2 KLF6 ARID5B
SP100 B3GALT1 UNC5C BPTF HOMER1 GPC5 NR4A3 TAS2R14 PDLIM5 DNM3 RPTOR RAP1B DLC1 SLITRK6 MEIS2 SIK3 NCAM2 EGR1 COL4A2 RASSF8 DST ADGRB3 TRIB2 KCNIP4 CUX1

Decreased expression (100):
- HELZ (helicase with zinc finger)
- FAM13A (family with sequence similarity 13 member A)
- LPIN1 (lipin 1)
- GAPDH (glyceraldehyde-3-phosphate dehydrogenase)
- DDX1 (DEAD-box helicase 1)
- ZNF292 (zinc finger protein 292)
- NAMPT (nicotinamide phosphoribosyltransferase)
- OGA (O-GlcNAcase)
- HSP90AB1 (heat shock protein 90 alpha family class B member 1)
- GBE1 (1,4-alpha-glucan branching enzyme 1)
- CLTC (clathrin heavy chain)
- NPEPPS (aminopeptidase puromycin sensitive)
- KDM3A (lysine demethylase 3A)
- PKM (pyruvate kinase M1/2)
- CDC27 (cell division cycle 27)
- MARCHF6 (membrane associated ring-CH-type finger 6)
- DSCAM (DS cell adhesion molecule)
- GOLGA4 (golgin A4)
- RPL38 (ribosomal protein L38)
- WDR45B (WD repeat domain 45B)
- RTN4 (reticulon 4)
- NDRG1 (N-myc downstream regulated 1)
- PTMA (prothymosin alpha)
- TOP2A (DNA topoisomerase II alpha)
- SPAG9 (sperm associated antigen 9)
- ITGB1 (integrin subunit beta 1)
- XPO1 (exportin 1)
- SUCO (SUN domain containing ossification factor)
- MXI1 (MAX interactor 1, dimerization protein)
- NEK7 (NIMA related kinase 7)
- KMT2E (lysine methyltransferase 2E (inactive))
- PCM1 (pericentriolar material 1)
- LUC7L3 (LUC7 like 3 pre-mRNA splicing factor)
- GARS1 (glycyl-tRNA synthetase 1)
- WSB1 (WD repeat and SOCS box containing 1)
- MLLT10 (MLLT10 histone lysine methyltransferase DOT1L cofactor)
- USP3 (ubiquitin specific peptidase 3)
- RNF145 (ring finger protein 145)
- RPS2 (ribosomal protein S2)
- HMGB2 (high mobility group box 2)
- KMT2C (lysine methyltransferase 2C)
- SCAF11 (SR-related CTD associated factor 11)
- PPM1D (protein phosphatase, Mg2+/Mn2+ dependent 1D)
- ZFAND3 (zinc finger AN1-type containing 3)
- TNKS (tankyrase)
- NKTR (natural killer cell triggering receptor)
- LAMC1 (laminin subunit gamma 1)
- GPCPD1 (glycerophosphocholine phosphodiesterase 1)
- TAF1D (TATA-box binding protein associated factor, RNA polymerase I subunit D)
- CASC3 (CASC3 exon junction complex subunit)
- SLMAP (sarcolemma associated protein)
- NIPBL (NIPBL cohesin loading factor)
- S100A6 (S100 calcium binding protein A6)
- NOP58 (NOP58 ribonucleoprotein)
- PPP2R2A (protein phosphatase 2 regulatory subunit Balpha)
- HIF1A (hypoxia inducible factor 1 subunit alpha)
- RAD21 (RAD21 cohesin complex component)
- UBA6 (ubiquitin like modifier activating enzyme 6)
- UBE2O (ubiquitin conjugating enzyme E2 O)
- P4HA1 (prolyl 4-hydroxylase subunit alpha 1)
- ASPM (assembly factor for spindle microtubules)
- PFKFB4 (6-phosphofructo-2-kinase/fructose-2,6-biphosphatase 4)
- FXR1 (FMR1 autosomal homolog 1)
- MATR3 (matrin 3)
- KCTD3 (potassium channel tetramerization domain containing 3)
- PIK3C2A (phosphatidylinositol-4-phosphate 3-kinase catalytic subunit type 2 alpha)
- RLF (RLF zinc finger)
- FOXK2 (forkhead box K2)
- FNBP1 (formin binding protein 1)
- BIRC6 (baculoviral IAP repeat containing 6)
- RNMT (RNA guanine-7 methyltransferase)
- PELI1 (pellino E3 ubiquitin protein ligase 1)
- BNIP3 (BCL2 interacting protein 3)
- TMSB10 (thymosin beta 10)
- EPRS1 (glutamyl-prolyl-tRNA synthetase 1)
- NUP58 (nucleoporin 58)
- PTPN12 (protein tyrosine phosphatase non-receptor type 12)
- MAP3K2 (mitogen-activated protein kinase kinase kinase 2)
- RB1CC1 (RB1 inducible coiled-coil 1)
- SETD5 (SET domain containing 5)
- GNG2 (G protein subunit gamma 2)
- ZC3H11A (zinc finger CCCH-type containing 11A)
- LMNA (lamin A/C)
- KPNA2 (karyopherin subunit alpha 2)
- ZNF207 (zinc finger protein 207)
- RPLP1 (ribosomal protein lateral stalk subunit P1)
- PHIP (PHIP subunit of CUL4-Ring ligase complex)
- SQSTM1 (sequestosome 1)
- SEPTIN7 (septin 7)
- MYH10 (myosin heavy chain 10)
- SREBF2 (sterol regulatory element binding transcription factor 2)
- ZC3H15 (zinc finger CCCH-type containing 15)
- RNF24 (ring finger protein 24)
- MIS18BP1 (MIS18 binding protein 1)
- COG5 (component of oligomeric golgi complex 5)
- CCND1 (cyclin D1)
- SMG7 (SMG7 nonsense mediated mRNA decay factor)
- CHD1 (chromodomain helicase DNA binding protein 1)
- SRP54 (signal recognition particle 54)
- ELF2 (E74 like ETS transcription factor 2)
